Organism: Homo sapiens
Source: Enrichr library LINCS L1000 Chem Pert Consensus Sigs
Set type: genes differentially expressed after treatment with a drug or compound
Resource: https://maayanlab.cloud/sigcom-lincs/#/Download

Up-regulated or higher (248):
CXCL10, UCHL1, C5AR1, SCPEP1, GLRX, TCEAL2, HSPH1, PSMD2, SEC16A, COL6A2, SLC2A3, IFRD1, CACYBP, HP, SLC39A8, IFNGR1, UFM1, KDELR3, ZRSR2, PPP1R15A, AHSA1, SELENBP1, SQOR, FKBP14, RAB5IF,
PLIN2, SLC7A11, CADM1, TSPYL2, ELL2, DDIT4, SERPINH1, BGN, CBR3, ELANE, PSMD12, UFD1, TCN1, ATF3, S100A8, CYP1B1, LYPD1, ERP44, ADGRG2, PNP, ADCY7, RGS16, GABARAPL1, CENPT, CDC25A,
IGFBP5, PVALB, AK1, CHAC1, BPGM, NAA16, PSMC6, FASTKD5, IER5, ZC3HAV1, HSP90AA1, HYOU1, AHCYL2, ERO1B, DNAJC3, NUCB2, CLTB, PSMC2, SNAI2, MAGT1, DNAJB2, BLVRB, CSNK2A2, LTF, TDO2,
UGT8, SPP1, LYZ, NXF1, ATG4A, TAC1, WLS, WFS1, GABPB1, THBD, CHORDC1, DST, HSP90AB1, LGALS8, OSER1, CXCL8, HSPA2, NR4A1, IPO13, KCTD12, ST7, SERP1, IL6R, RABEP2, MNDA,
FGFR1, CRELD2, CXCL2, CD163, SV2C, UAP1, SERPINB2, SCRG1, GRB2, XBP1, ARCN1, RRBP1, TRIB3, TGFBI, DNAJA1, TCP1, SRGN, MTCH1, DNAJB4, TUBB2B, S100A9, IL6, IFT20, HSPA6, HSPD1,
MRPL18, MORC4, PERP, COL6A1, GFPT1, CHI3L1, AKAP9, ATP2C1, DNAJB1, ATP1A2, MAP2K1, FTH1, KDM6A, CD300A, TBL2, HSPB1, FN1, ATP6V0E1, ALOX5AP, TPST2, KCTD5, FZD2, ID2, DNAJC2, ASNS,
ACOT13, NPC1, MLLT11, SLPI, NSFL1C, RGS2, SLC35B1, LCN2, HSPB8, ITM2C, HBEGF, ODC1, SEC13, DEFB1, HSPA1A, PDIA4, RHOB, MAOB, P4HA2, STIP1, GCLM, LEF1, DCN, IFI30, GEM,
MAFB, SLC3A2, HBD, TRIB1, CSRP1, CANX, TUBB2A, CALR, PLA2G2A, ABHD4, HSPA4L, CD14, ADM, HSPA1L, HOXB7, DSP, MFAP3L, SUCO, CA2, RNF13, ME1, TPM4, VSIG4, DNAJB9, FUT8,
PLK2, ZNF394, NEFM, JMJD6, MAL, CD99, DDIT3, NISCH, KIF3B, SEC62, RNASE1, ARC, WSB1, COL2A1, MANF, ZC3H15, TSPAN13, HSPA5, YPEL5, AKAP17A, APOD, SEC24D, ASS1, HSP90B1, CDKN1A,
ZFP36, EGR1, KLF2, GRB14, NAP1L2, CASP7, CD55, CRYAB, SLC7A7, PDIA3, HMOX1, ARAP2, TMEM176B, HERPUD1, FXR1, PIR, BAG3, STC1, SDF2L1, GADD45B, HSPA8, HSPE1, CHIC2

Down-regulated or lower (246):
A2M, ABCC3, ACADM, ACE2, ACP5, ACP6, ADIPOQ, ADIRF, ADO, AIMP2, AKR1B1, AKR7A2, AKT1, ALDOC, ANGPTL2, ARHGEF40, ASB13, ASPH, ATXN1, B4GALT5, BASP1, BHLHE41, BIRC5, C2CD2, CAD,
CAMKK2, CAND1, CAPRIN1, CARHSP1, CASP2, CAV2, CCDC92, CCNA2, CD59, CD96, CDCA4, CDK2, CDKN2C, CHGB, CHN2, CHRDL1, CLIC3, COLEC11, CPA3, CPS1, CRIP2, CST6, CSTA, CXADR, CYC1,
DAZAP2, DCK, DEPTOR, DIP2C, DKK1, DLD, DUSP4, E2F5, EEF1A2, EIF2S3, ELF3, ELOVL6, ENPP2, EPB41L4B, EREG, FABP4, FBXO11, FHL1, FOXN3, FST, FSTL1, GCHFR, GNG4, GPD1L, GPX4,
GRB7, GREB1, GSN, GSTM3, GTF2I, HADH, HLF, HMGB3, HNRNPL, ID1, ID4, IFI6, IFIT1, IFITM1, IFITM2, IFITM3, IGFBP3, IKZF1, IL1RAP, ILK, IMPDH2, INA, INSM1, ISYNA1, ITGB5,
JADE2, KANK2, KIF20A, KLF5, KLK8, KRAS, KRT23, KRT7, LAGE3, LAMC1, LAPTM4B, LEPROT, LGALS3BP, LIPA, LPL, LUM, LY6E, LYPLA1, MAD2L1, MAF, MAGEA12, MAGEA3, MAGEA6, MAP4K4, MARCKS,
MARCKSL1, MMD, MTCL1, MX2, NAV2, NBL1, NDN, NIPSNAP1, NMU, NPM3, NPR3, NPY1R, NR1D2, NR2F1, NREP, NSG1, NT5E, NTS, OPN3, P4HTM, PARP8, PBX1, PCMTD2, PDCD4, PDCD6,
PDLIM1, PDLIM3, PGAP3, PLAC8, PLEKHA5, PLIN1, PLK1, PLN, PMEL, PODXL, POLR2L, POU5F1B, PPARG, PPFIBP2, PPM1H, PPP3CA, PRMT1, PSME1, PTGES, PTPRM, PXMP2, QDPR, RAB21, RAB38, RAB4A,
RAD51C, RBBP4, RBP1, RCN2, RELB, REV3L, RFNG, RGS13, RHOBTB1, RNGTT, RPA3, RPIA, RPP38, RRAS2, SDC1, SDC2, SEMA6A, SEPHS1, SERPINE2, SESN1, SFRP1, SGCB, SH2B2, SHLD2, SINHCAF,
SLC1A1, SLC25A15, SLC35A3, SLC35E2B, SLC37A4, SLC47A1, SLC5A6, SMARCA4, SOX11, SPARC, SRSF1, SSBP2, ST3GAL5, SYNE2, SYT1, TAGLN2, TIMM13, TKTL1, TMEM164, TNS3, TOP2A, TP53, TRIB2, TRIM14, TSPAN4,
TUBA1A, TXNIP, TYR, TYRP1, UBE2E3, UBL4A, UCKL1, USP6NL, VPS28, VPS41, VTCN1, WASHC4, WDR43, WEE1, WFDC1, ZDHHC4, ZMYM2, ZNF185, ZNF217, ZNF395, ZNF512B

Set: Gambogic-Acid
